Gene list: Prednisolone-Acetate
Species: Homo sapiens
Database: Enrichr library LINCS L1000 Chem Pert Consensus Sigs
Set type: genes differentially expressed after treatment with a drug or compound
Resource: https://maayanlab.cloud/sigcom-lincs/#/Download

Up-regulated or higher (244):
MT1M, FBXO11, PER1, PTMS, DONSON, KLF9, IL6R, CENPX, PER2, ASS1, HOXC10, POLE3, PLTP, PCSK1N, PLPP1, CDK2AP2, PGAM1, CCDC86, FAM107A, CRYAB, ATP2B2, SSBP2, RPS4Y1, CAMK2N1, MT1E,
CRIP2, SHC1, MT1G, DCAF10, LMO3, TMT1A, FAM131A, LOX, NHERF1, LPCAT3, PSMF1, GBE1, IFRD2, MMP3, DLD, CDS2, NOP16, SLC6A8, DSC1, BAG1, AKAP12, RAB1A, P4HB, FXYD2, CKB,
CXADR, CA12, CENPE, ISG20L2, IGSF3, DUSP1, CA9, GRB2, RPS6KA1, TSC22D3, TCIM, EXOC5, AHNAK, COXFA4L2, DOK5, UTP14A, GJA1, CCDC88A, NNMT, UBE2M, TOB1, ASRGL1, AK4, GBA3, CD9,
FKBP5, ZYX, DDX21, CYCS, DPP8, EMX2, HACD3, ADM, VSNL1, PANX1, SYNGR3, ZBTB16, EIF5A, EIF5B, AP2M1, SLC47A1, CADM1, CASP2, RNF128, FGFR3, ITGA6, DNAJC15, TBL1X, AQP1, SLC17A3,
ITGA3, AKIRIN1, COPS7A, SMAD1, FOLR1, FEZ1, TWIST1, NETO2, MRPS7, KIAA0232, TP63, F2RL1, ARHGEF3, MRPS12, SLC1A3, NME4, HLF, CLCA1, SLC4A4, GPX3, MT1H, MT1X, ADIRF, TMSB15A, PCK1,
PDK4, UTP11, SLC39A8, PPP2CB, CLDN1, PSMC3, ARID5B, SOD2, GDE1, IMPA2, SAP30BP, UBE2G2, JPT1, MBD2, KLF10, RRS1, TNC, PTPRZ1, PLEKHA1, ANGPTL4, TMEM50B, ABCG2, KMT5A, HAT1, FOXG1,
DMD, MAOB, APLP2, KLHL21, PPP2R5E, SSX2IP, MAPKAPK5, FCGBP, ENO2, NFKBIA, SOD1, CCN3, ALDH1L1, RGCC, CYP4B1, PLP1, BMP2, ARPP19, MMP19, HILPDA, SH3GL2, ALPL, NAA15, PMP2, RHOB,
BBOX1, SRM, MAOA, MRTFB, SCRG1, CHN1, ECI2, MUC1, POLR2I, CXCL14, HMG20B, NUP85, RCAN1, CRK, RETREG1, MT1HL1, FAM13A, POLD2, NT5DC2, AREG, AHNAK2, APOLD1, NEBL, BAZ1A, MS4A12,
GPC1, PRAME, SLC26A2, NREP, ABCA3, SDC4, FOXD1, HYAL1, POU4F1, TLE1, IL32, CFAP298, YWHAH, CA2, HPD, ENPEP, LPL, ZMAT3, SDC2, CP, BTG3, CX3CL1, UST, PRPF31, MBOAT7,
ALDH4A1, BHMT, TKTL1, CALD1, AMD1, SYBU, DAXX, GPI, OLFM1, RPA2, SATB2, PDE8B, PWP2, GAP43, STUB1, TUBB, GPM6A, TNFRSF12A, MT1F

Down-regulated or lower (247):
AKR1C2, SMYD3, MYB, SLC1A5, NPIPA1, DNAJC12, CEACAM5, GRN, PLAC8, CD8A, CDC20, PHLDA1, HOPX, CTSH, MAP7, MEIS1, NPC2, CSRP1, ATP11B, ALOX5AP, POLR1D, DCN, CYP1B1, IFITM3, MSMO1,
HMGB2, ADRA2A, FPGS, G0S2, KLRK1, MEIS2, SERPINE2, SERPINB9, NEK9, TUBB2A, CEMIP, PLAAT4, LEF1, ATP8A1, HMOX1, SRPX, RPIA, ICAM2, BST2, PTGIS, AKR1C1, DCK, SC5D, IER3, CYBA,
R3HDM2, PCMTD2, TOX3, ADGRG2, IFI6, CD300A, NKG7, MLPH, BIN1, CCL4, LGALS1, QPRT, HOXB2, PENK, CLDN4, SERPINB2, LY86, AMIGO2, DDIT3, SQLE, LPAR6, SLC7A11, FIS1, IDI1, ASNS,
INSIG1, CD46, GYG2, MS4A1, CD48, JCHAIN, GAS1, PLBD1, EGR3, TM4SF1, CHAC1, STC2, BLNK, HTATIP2, XYLT1, KLK10, DIPK1A, C7, CD69, PLXNC1, LUM, SMCO4, PNISR, ABCA5, SRGN,
CD52, PTTG1, XCL1, TTN, EXOSC8, CFB, LTF, LGALS3BP, STEAP1, RNF167, S100A9, LPAR1, GABRP, PJA1, STK38L, CAPN3, IFITM1, ACSL3, DUSP4, TMEM267, LDB3, RTN2, CPB1, ESRP1, PSAP,
LY96, NSDHL, CD55, CEACAM6, AGA, NR2F2, ASCL1, TMC5, AKR1C3, SSR4, LAT2, LPIN1, S100P, ENG, ALDH1A3, S100A11, NPY, SERPINB1, RNASE6, ISL1, FCER1G, GZMB, SORT1, PDE4DIP, JARID2,
NEK7, KLK6, TYROBP, DPYSL2, CKM, HSPA8, G3BP1, SLC7A7, ADCY7, AKR7A2, ECM1, PDLIM3, IFITM2, GRK5, APOBEC3G, CYTIP, KCNJ2, LGALS8, FNBP1, CDH1, MS4A6A, COCH, GATA6, MARCKS, LXN,
TARP, MYO6, PHF11, PRSS3, HMGCS1, CSTA, SLC7A5, LCN2, ITGAM, QPCT, NPC1, WWOX, HSPA6, S100A8, MB, PROM1, SLC25A36, S100A12, SPINK1, HPSE, SORL1, NAV3, GPATCH8, CRNN, KCTD12,
RUNX3, CCL19, MMP7, EGR2, FKBP11, GPSM3, SLC16A6, CRCT1, ANXA3, BASP1, ZDHHC6, ADD3, PARP8, HNMT, C2CD5, GALNT7, DHCR7, SCD, PLA1A, RHOH, SEMA4D, CAMP, NOP53, HEXB, CYP51A1,
GIMAP4, CX3CR1, GSTP1, PLAT, TSPAN8, AIF1, TNFAIP3, CCL21, GPR18, OAS1, CORO1A, CD53, ABCC10, APOD, LCK, ME1, CRISP3, PLAAT3, RARRES1, GNG10, KRT23, ALDH1A2
